AB-22-AI49_10uM
Homo sapiens, Harmonizome dataset NIBR DRUG-seq U2OS MoA Box Gene Expression Profiles

Dose=10uM, Arbaclofen, GABA(B) Agonists targeting GABBR1, GABBR2 (Novartis, 44602)

Link: https://pubchem.ncbi.nlm.nih.gov/compound/44602
Set type: drug perturbation
Association: gene-drug perturbation associations by differential expression of gene following drug perturbation
Measurement: gene expression by RNA-seq

Decreased expression (1):
SLC19A1
